Gene set: CPC006 A375 6H-BRD-K19295594-11.1
Species: Homo sapiens
Database: Enrichr library LINCS L1000 Chem Pert
Set type: genes differentially expressed after treatment with a drug or compound
Resource: https://clue.io/

Up-regulated or higher (15):
DKK3 CDC40 C2CD5 ANP32A DICER1 MPIG6B ADH5 EZH1 GRN BTF3P11 CBLL1 GYS1 JPT2 TLCD3A HEMK1

Down-regulated or lower (2):
- ELAVL1 (ELAV like RNA binding protein 1)
- HROB (homologous recombination factor with OB-fold)
